baclofen
Homo sapiens, Harmonizome dataset LINCS L1000 CMAP Chemical Perturbation Consensus Signatures

A monocarboxylic acid that is butanoic acid substituted by an amino group at position 4 and a 4-chlorophenyl group at position 3. It acts as a central nervous system depressant, GABA agonist and muscle relaxant. (Chemical Entities of Biological Interest Ontology, CHEBI_2972)

Set type: small molecule perturbation
Association: gene-small molecule associations by differential expression of gene following small molecule perturbation
Measurement: gene expression by L1000 assay

Increased expression (4):
LMO3, SNAP25, TLR4, DFFB

Decreased expression (3):
E2F2 CANT1 LINC00652
